Gene set: MGS120 Human quad autopsy v surgical PMID 14625377
Species: Homo sapiens
Database: Enrichr library SysMyo Muscle Gene Sets
Study: PMID:14625377
Set type: genes differentially expressed in disease samples or models against controls
Resource: http://sys-myo.rhcloud.com/

Up-regulated or higher (119):
CCK RSL1D1 MT1X ODC1 EIF3E KLF6 XBP1 STK17B BACH1 MT1B ZFP36L2 RPL12 AMPD3 ZNF593 NFKBIA REV3L SLC22A5 EIF4A1 ANKHD1 ANKHD1-EIF4EBP3 NEDD9 EIF2B2 GADD45B PRMT3 RPL3
BHLHE40 HNRNPA1 RGPD4 NOLC1 PA2G4 ADAM9 SP3 BNIP3 SPTB RABGGTB MAFF DENND4A AMD1 AGTR1 PIR BACH1-IT1 STK17A TOMM34 CYP4B1 PSMD8 JMJD6 SDC4 MT1AMXI1 UPF2 AOC2
SH3BP5 NUP98 CEBPZ AATF IRAK1BP1 BAZ1A ABCA5 YARS1 WDR46 AREG PIGA NNMT RAD51 PMP22 RAB1A CBLB MYC GADD45A NPC1 TBCE LRPAP1 FUBP1 GLULRDBP PECAM1 TSC22D3
RIOK3 HEXA SAP30 FAM50A ADM ELL2 APOD SMR3B LBR EZR STK3 RND3 TGIF1 ENOSF1 SPIDR MT1G SSRP1 YIPF1 IPO7 NEXN TCL6 RGPD5 RBM14-RBM4 PHF3 FNBP1L
EXOC3 IFNGR1 MPHOSPH10 CFDP1 CSPG4 SETD2 PITRM1 ETS2 SKIC2 RBM4 TLX2 FADS1 FOXO1 STRA13 MT1H RBM6 NFE2L2 PES1 NAP1L1
